Dysregulation Rna Splicing Tauopathies GSE109226 3
Mus musculus, Enrichr library RNAseq Automatic GEO Signatures Mouse

Study: GSE109226
Set type: genes differentially expressed between conditions of a GEO RNA-seq study

Up-regulated or higher (250):
C1ql1, Ntmt1, Shroom2, Zfp688, H2bc3, Ddn, Prss35, Sec24d, Tnfaip2, H3c2, Lrrc24, Pex6, Antkmt, Tubb3, Ap4b1, Lrrc4b, Klhdc8b, Tmem9, Tspan4, Pgam2, Rflnb, Adamts5, Oxtr, Sema6b, Smim45,
Nudt16l1, Ctsf, Ccdc3, Mcat, Fxyd6, Man1b1, Clec1a, Wnt7b, Nkain1, Ikbkg, Amdhd2, Mtfp1, Rxrg, Copz2, Unc119, Naglu, Rsrp1, Dcaf7, Mknk1, Eci2, Rps3a1, Asb1, Btg2, Sfrp1, Itpk1,
Pltp, Snn, Megf6, Pik3ip1, Drd5, H2ac4, H2bc11, Bmf, Bbc3, Man2b2, Klhl14, Atp6v0c, Icam5, Tmem18, 1600014C10Rik, Cnih3, St3gal1, Myadml2, Sla, Ksr1, Adamtsl1, Chrna10, Tnfrsf8, Ndst4, Sdf2,
Lyrm9, Nlrx1, Tbc1d16, Kdm6a, Palm, Atraid, Capza1, H4c17, Smarca5-ps, Cers1, Syt17, Tnnc1, Entpd4b, Chmp1a, Pck2, Fcsk, Arhgef28, Coq8a, Bche, Ackr3, Cldn3, Tmsb15b2, Dbp, Morn4, Rps2,
Abcb10, Fgd3, Olfml3, Baiap3, Ddc, Htr2a, Zfp811, Ly86, Trub2, Nfs1, Trem2, Cyp26b1, Ltbp4, Gnal, H3c3, Rfx5, Pop4, Necab3, Nmnat3, Scn7a, Nmbr, Slc33a2, Stum, Pts, Tmem205,
Sccpdh, C1qtnf4, Tcta, Slc25a19, Gm8116, Tyk2, Ier2, Adamtsl2, Prtg, Cst3, Bckdha, Tmem260, Slc5a6, Orai3, Marchf8, Pdlim2, Gm13090, Eif2s3x, Gm26992, Adcy5, Insig1, Mettl27, Kcna3, Dnajc27, Pgls,
Rftn1, Caly, Lsp1, Matn2, Gm16867, Dok4, Tbc1d8, AC149090.1, Rsph4a, H4c6, Mrpl27, Olig1, Maob, Ube2z, Tmem91, Cntnap3, Ptprf, Rec8, Rps7, Spag6, Zfp810, D430019H16Rik, Mccc2, Tfap2d, Cdc25c,
Acp4, Klhl38, Orai2, Maf1, Brat1, Ak1, Fank1, Strada, Zfp316, Sdr42e1, Rcbtb2, Mcrs1, Rab1b, Hacl2, Ydjc, Itm2c, Mxd4, Gm45234, Cryl1, Cep112, Hdac11, Arhgap22, Zfp125, Cdk5rap3, 1110065P20Rik,
Fjx1, FUT10, Hes6, Rgs14, Fuz, Aar2, Kpna2, Chid1, Srl, Gstm7, Alg1, Chst15, Kctd5, Me3, Ptprr, Emid1, Cul7, Igsf21, Marchf9, Cirbp, Agap2, Zfp46, Slc5a5, Camkv, Neu4,
Lnp1, Smoc2, Btbd17, Mycl, Csgalnact1, Ahnak2, Krt12, Trim62, Hlcs, Gkn3, Slco1a4, Pcyt1b, Pappa2, Fcrl2, Rsph9, Tmsb15b1, Usp35, Amz1, Man1a, Tyrobp, Tmcc2, Grb10, Wdr6, Cdk18, H4c3

Down-regulated or lower (250):
AC132444.6, Actn1, Aebp2, Ago3, Ahsa2, Alpk1, Ankrd13c, Ankrd17, Arglu1, Arih1, Arl4d, Arl5b, Arpp21, Atp13a3, Atxn2, Bach2, Bbs5, Bcor, Bdnf, Bdp1, Bmal1, Bms1, Brinp1, Btg3, Caap1,
Capza1-ps1, Carnmt1, Ccdc6, Ccdc82, Cckbr, Ccnf, Cd200r1, Cd200r3, Cd46, Cdk11b, Cebpb, Cebpg, Cenpa, Cep83, Chgb, Chordc1, Chuk, Cinp, Cnot4, Cpsf6, Crem, Cstf2, Ctnnal1, Ddi2, Ddx3y,
Dek, Dennd5b, Derl2, Dio2, Dlg1, Dlk2, Dnaja1, Dnajb11, Dnajb4, Dnajc3, Dpy19l3, Dusp14, Dusp4, Egr3, Eif2s3y, Eif4a-ps4, Eif5b, Endou, Epha10, Eri1, Fam133b, Far1, Fastkd5, Fcho2, Fmr1,
Frmd6, Galnt7, Gfod1, Cycs, GM11518, Gm12892, Gm14741, Gm17131, Gm17132, GM21897, Gm3755, Gm4322, Gm44578, Gmeb2, Golph3, Gpr3, Gramd1b, Gsdme, Gspt1, Gtpbp4, H2af-ps2, H4c18, Haus3, Hectd2, Herpud1,
Hnrnpa2b1, Hnrnpu, Homer1, Hsp90b1, Hspa1a, Hspa1b, Hspa5, Hsph1, Hycc2, Iars1, Ifrd1, Igfn1, Igsf9b, Ing2, Ints8, Irs2, Itsn2, Kdm3a, Kdm5d, Kdm7a, Khdc4, Klf10, Kmt5a, Kpna2rt, Krit1,
Lamc2, Lin54, Lipg, Lrfn2, Mamld1, Manf, Mapk4, Mapk6, Mchr1, Med14, Med7, Mmachc, Mmp12, Mphosph10, Mphosph8, Mpp3, mt-Atp8, Mysm1, Naa15, Naa50, Nap1l1, Nmd3, Nol10, Nptx2, Nrdc,
Ntrk2, Numb, Nup50l, Orc4, P4ha1, Papola, Paxbp1, Pcgf5, Pcsk1, Pdia3, Pdia4, Pdia6, Pdp1, Peg10, Per2, Pfkfb3, Phf21b, Plcxd2, Pnisr, Pnn, Ppig, Ppm1l, Ppp1r12a, Ppp1r21, Ppp1r3c,
Ppp4r3a, Prkab2, Prpf3, Prpf39, Ptgs2, R3hdm1, Rbbp7, Rbm17, Rbm25, Rbpj, Relb, Rgs17, Rgs2, Rgs20, Rnf166, RP23-221P20.2, RP24-96N12.4, Rps3a2, Rps3a3, Rps6ka3, Samtor, Sap30, Sdf2l1, Sec63, Sertad1,
Sgsm1, Sik2, Slc17a6, Slc23a3, Slc25a36, Slf1, Smad3, Smg7, Snrnp48, Socs4, Spred1, Spred2, Spry2, Srrt, Srsf11, Syncrip, Tacc1, Tafa2, Tanc1, Tbc1d1, Tcea1-ps1, Tdg, Tent4a, Terf1, Tns4,
Traf5, Trip10, Ttc14, Txlng, Uba1y, Uba6, Ube2g1, Usp16, Usp53, Utp18, Uty, Vamp4, Vps13a, Vps37a, Xbp1, Ythdc1, Ythdc2, Ythdf3, Zcchc7, Zdhhc5, Zfp326, Zfp51, Zfp62, Zfp983, Zmiz1
